Organism: Homo sapiens
Source: DSigDB
Evidence: expression signature from Connectivity Map microarrays

Down in HL60 cells (3):
- ATXN7L3B (ataxin 7 like 3B)
- WSB1 (WD repeat and SOCS box containing 1)
- DCAF7 (DDB1 and CUL4 associated factor 7)

Up in HL60 cells (2):
- NPM3 (nucleophosmin/nucleoplasmin 3)
- APP (amyloid beta precursor protein)

Compound: difenidol
